Organism: Rattus norvegicus
Source: Enrichr library Drug Perturbations from GEO 2014
Set type: genes differentially expressed after treatment with a drug or compound
Resource: http://www.ncbi.nlm.nih.gov/geo/

Up-regulated or higher (266):
1375676_AT, 1391264_AT, AA924048, AA925824, AA944136, AA963228, AA997890, Abcc5, Acp1, Adh6a, Adk, Aff4, Ago2, AI008409, AI029275, AI029476, AI044784, AI058976, AI059603, AI103917, AI111601, AI137808, AI172110, AI178542, AI179372,
AI228978, AI229420, AI233902, AI234627, AI235414, AI411753, AI511405, AI555166, AI576111, AI710574, Akap9, Aldh6a1, Alg13, Amy2a3, Anxa3, Ap1s1, Api5, Aqp4, Arhgap5, Arid4a, Ash1l, Atp5if1, Atp8b1, Atrx, AW144132,
AW435211, AW524173, AW524359, AW532489, BE105683, BE107340, BE108294, BE108648, BE112382, BE113549, BE116226, BE116820, BE117217, BE117361, BE119503, BE120205, BF386177, BF387292, BF397805, BF400722, BF404382, BF408438, BF409092, BF409213, BF415216,
BF415556, BF415976, BF522861, BF550404, BF559982, BG371864, BG374488, BG376846, BG666316, BG670091, BG670208, Bhlha15, BI276258, BI281745, BI285650, BI288681, BM383834, BM385853, BM386352, BM386897, BM389535, Bmpr2, Bnc1, C4b, Calml5,
Casp3, Ccar1, Cckar, Ccl11, Ccnd2, Cdc73, Cfb, Chd1, Cisd2, Clca1, Cmah, Cpne8, Crct1, Csnk2a1, Cyp19a1, Ddx6, Dhx36, Dnajb14, Egfr, Eif3c, Elavl1, Eml4, Entpd5, Eprs1, Ercc6l2,
Evi5, F13a1, Fastkd5, Gch1, Gfm1, Ggh, Gosr1, Gpbp1, Gpm6a, Hamp, Hdc, Hdhd2, Hectd1, Herc1, Hmgn5b, Hook3, Hsd17b3, Hsd17b7, Hsp90aa1, Ifngr2, Igfbp5, Il6st, Itga1, Kdm5a, Klf5,
Krt78, Hbbl1, Ost4, LOC100361467, Ano2, Gigyf2, LOC100363014, LOC100366119, Wfdc21, LOC363410, LOC366772, Casd1, LOC679475, Mia3, LOC683399, Akap19, LOC687839, Lox, Lrp6, Luc7l3, Med21, Mis12, Mllt10, Mob1b, Mrc1,
Msi2, Msln, Mtf2, Naa15, Nfix, Nit1, Nr2f2, Pals1, Papola, Phip, Pla2g2a, Plcxd3, Plpp3, Prkaa2, Proc, Prrc2c, Psmd14, Ptf1a, Ptpn4, Ptrh2, Pycr1, Rab27a, Rapgef2, Raph1, Rasa1,
Rbx1, Rcor1, Reg3b, Rsrp1, Tmem258, Asprv1, S100a7l2, Pou2af3, RGD1564318, Rbm25l1, Rnd3, Rnf152, Rora, RT1-Da, Rwdd4, Samd8, Sec63, Serp1, Serpini1, Setd5, Sf3b1, Slc18a2, Slc34a1, Slc39a8, Slc4a4,
Slpi, Smim7, Smurf2, Snrpd1, Snx27, Sox2, Spink5, Sppl2a, Sprr3, Sptbn1, Srrm2, Srsf3, Ssr3, Steap4, Stfa3, Stk4, Ston2, Tardbp, Tent5c, Tm9sf3, Tmed5, Tmed6, Tmem161b, Tmem86a, Tnfaip8,
Topbp1, Tpm3, Tpr, Ubn1, Ubn2, Upk1b, Usp1, Vcan, Vps41, Wdfy1, Wdr75, Wfdc18, Wt1, Xrn2, Zbtb41, Zfp451

Down-regulated or lower (242):
LOC100125365, BF389682, Atf4, Areg, BI295858, Mt4, Atp6v0a1, BI278651, Phlda1, Klf3, BI285319, Smtn, Cited2, BG377807, Coro1c, Cebpb, Rab3a, SETD8, Mknk2, Hgfac, Myo9b, H19, Prkaca, Vbp1, Arhgdia,
Klf4, Myl11, Tnnt3, Myc, AI712476, Sp2, Leng8, Dot1l, Atp4a, Ak1, Plac9, Arhgef25, AI171823, Slc9a1, Ucp2, Hoxa5, Zfp36, Acta2, BM386385, Bri3, Map7d1, Ifrd1, Krt10, Cdkn1a, AW524563,
Maz, Zswim8, Rasl11b, Rasd1, Trib3, Brd2, Hnrnpl, BI285501, S1pr1, Mcam, Dmbt1, Tmem252, Slc25a25, BE107167, Tob2, Dusp6, Fa2h, Tlnrd1, Speg, Rcan2, Cym, Krt4, Krt6c, Gadd45g, BG670749,
Gem, Lmod1, Krtdap, AI070875, AI070270, Foxq1, Jph2, BI293837, Prrc2a, Usp2, Egr2, Dact3, Tpm1, Fgl2, BM385386, Ier3, Mapk14, Pck1, Bak1, BG373936, Atf3, Gadd45a, BF410042, Pnrc1, 9330159F19Rikl,
Rsad2, AW521804, Depp1, Klf15, Ctxn1, Mpp1, Txnip, Mink1, Cxcl1, Krt5, Klf11, Slc4a2, AI501237, Rnf215, Ctdnep1, Csrnp1, Per1, BI303073, Ppp1r15a, Tacc1, BM385405, Klf9, Dusp1, Ptpn23, Slc38a2,
AI235210, Sgk1, Foxp4, Pdk4, Pdlim7, Ldb2, Sik1, BF284365, Ltbr, 1393356_AT, Eno3, Zyx, Sack1h, BF283381, Krt1, Slc39a1, BI286851, Actc1, Sap30l, Krt15, BI285035, Junb, Rnpepl1, Rbm42, Herpud1,
Proser3, BI294633, Nr4a1, BI286411, Ier5, AI717218, Rbpms, Bhlhe40, Sertad1, Cotl1, Mt1a, Adrm1, BI291999, Fmod, Jun, Smim24, Furin, Mb, Arc, Fam43a, Cebpd, Nfic, Egr1, AI008646, Aoc3,
Rprml, Abcg4, Ier2, Tmem140, Gadd45b, Myh11, Rhob, BG372643, Vamp2, Ubl5, Tsc22d3, Sox17, Csrp1, Pim3, BI274436, AI008095, Col4a2, Ppard, Scaf1, Fos, Errfi1, Nfil3, Rgs2, AA800750, Stc1,
Plec, Ckap4, Des, Tnnc2, Myl1, Bcl6b, Gast, Klf2, BE113330, AA964492, BF413395, BM390366, AI044427, Hspa2, C2cd4b, Ppp1r12b, Sparc, AI407719, Ip6k2, BE095699, Eif1, Myo1e, Pfkl, Angptl8, Ppp1r12c,
Nfkbia, Arl4a, Trim16, BF407675, AI576469, Kcnj8, Lmcd1, Flna, Nr4a2, Btg2, Actn4, Nr4a3, BF561222, Ckm, BG670036, Adamts1, BF553981

Gene list: irinotecan rattus norvegicus gpl1355 stomach gds3466 chdir
Study: GDS3466
